FN3K
Homo sapiens, Harmonizome dataset CM4AI KOLF21J CRISPRi Gene Perturbation Atlas

fructosamine 3 kinase. A high concentration of glucose can result in non-enzymatic oxidation of proteins by reaction of glucose and lysine residues (glycation). Proteins modified in this way, fructosamines, are less active or functional. This gene encodes an enzyme which catalyzes the phosphorylation of fructosamines which may result in deglycation. [provided by RefSeq, Feb 2012] (NCBI Entrez Gene Database, 64122)

Set type: gene perturbation
Association: gene-gene perturbation associations by differential expression of gene A following perturbation of gene B
Measurement: gene expression by RNA-seq

Increased expression (226):
NKX2-6, SDR9C7, OR51A7, NANOS2, FOXA1, CASP5, ZNF816, C8orf48, TMEM171, PAX6, SIGLECL1, MS4A4A, ZACN, ZNF436, IZUMO4, DDX47, ZNF99, HBA2, FOXL2, GJA5, GJA3, HLX, SULT1A4, STAU1, MPL,
MRC1, CLCN1, AIPL1, LDHC, CSNK2A3, ITIH3, RTP3, GAD2, ATOH8, B3GNT6, FOXJ1, ASB10, SSTR3, SHCBP1L, GPR26, CCDC85A, FBLN7, TCAF2, ASMT, HES5, NR4A2, PRR20G, RAG1, AVPR1A, OPRM1,
STMN4, TAF9B, CYLC1, WNT16, MYL10, GPR37L1, GBP6, GBP4, RTL9, IRF2-DT, C17orf114, CTXND1, SMIM31, MINDY4B, GLYATL1B, CPHXL, SPATA46, CCDC187, ZNF705A, SYT15, ZNF575, DMBX1, OR2AT4, ANXA11, CKM,
FCGR2A, OR9H1, EDAR, PTGDR2, GDF10, C1QTNF1, CCR3, RNF183, CCDC42, DLK2, PXDC1, NPIPB8, LRRC72, FGFBP3, NR0B1, ATP2B3, DMP1, CLCF1, ALOX15B, SOWAHD, IBSP, CT55, OR56A3, EDN1, GABRB1,
LCNL1, CTAGE15, SYNE3, RSAD2, MYF6, MOBP, PTGDR, CNTF, CHRFAM7A, CDH22, ESAM, TBPL2, GBA3, CD27, C11orf96, AQP9, PDZRN4, PATE4, EGR2, KLK7, NR5A1, SVOP, HLA-DOB, PLA2G12B, PIP,
TMEM31, SLC22A24, OR2V2, KRT222, TDRD10, CDH10, C2CD4D, NUPR1, GPR62, MUC16, DSC1, CFDP1, PLGLB2, NUTM2A, TYR, BANF2, MLC1, GPR146, CIB3, TEX38, TTC29, TCN1, TGM6, ZPLD1, HS3ST6,
DNAH1, CLNK, C22orf31, SLC14A1, RNASE2, SMCO1, GH1, ELL3, RHOJ, ASCL3, POPDC2, CYP2C19, NMBR, CHRDL2, TPM3, TCIRG1, IRX3, TNC, SLC30A10, TRAPPC6B, SLC5A6, LATS2, CA9, KLF8, AFF3,
ADH4, CTDSP2, ACTL6B, TCEAL9, MT1F, CNTNAP2, YIF1B, COPS3, CFAP77, ETV5, MYOF, DLAT, TSPAN2, ATG2A, ANKRD13B, AAGAB, CIBAR1, NUDCD2, PCDHA1, DHX36, SATB2, STX4, PHC1, DNAJC18, SUV39H1,
GSK3B, HRAS, TARS3, CC2D2A, EGFL8, PRELID3B, AGGF1, SNX3, GTPBP8, ZNF451, ILDR1, RBM19, STIL, VAT1, NR1H3, SOCS4, EMILIN1, MMP15, APOBEC2, ABHD16A, ANKRD10, GSTP1, ACTR2, ADD1, EML3,
VIM

Decreased expression (120):
- ASB2 (ankyrin repeat and SOCS box containing 2)
- LRRC19 (leucine rich repeat containing 19)
- SEC14L5 (SEC14 like lipid binding 5)
- RABEPK (Rab9 effector protein with kelch motifs)
- POLR2G (RNA polymerase II subunit G)
- GNL3L (G protein nucleolar 3 like)
- SPOCK1 (SPARC (osteonectin), cwcv and kazal like domains proteoglycan 1)
- EFCAB5 (EF-hand calcium binding domain 5)
- C2orf80 (chromosome 2 open reading frame 80)
- SPATA32 (spermatogenesis associated 32)
- NCBP1 (nuclear cap binding protein subunit 1)
- GPR176 (G protein-coupled receptor 176)
- IGSF21 (immunoglobin superfamily member 21)
- ARHGEF33 (Rho guanine nucleotide exchange factor 33)
- FAAP24 (FA core complex associated protein 24)
- MYL9 (myosin light chain 9)
- RAD51 (RAD51 recombinase)
- ZNF658 (zinc finger protein 658)
- SH3BP5 (SH3 domain binding protein 5)
- INSM1 (INSM transcriptional repressor 1)
- SLC10A1 (solute carrier family 10 member 1)
- KLF11 (KLF transcription factor 11)
- GSE1 (Gse1 coiled-coil protein)
- SLAIN2 (SLAIN family member 2)
- BAHD1 (bromo adjacent homology domain containing 1)
- DCUN1D3 (defective in cullin neddylation 1 domain containing 3)
- BTBD17 (BTB domain containing 17)
- SCIMP (SLP adaptor and CSK interacting membrane protein)
- TMEM74B (transmembrane protein 74B)
- ZKSCAN2 (zinc finger with KRAB and SCAN domains 2)
- DPPA3 (developmental pluripotency associated 3)
- CACNB3 (calcium voltage-gated channel auxiliary subunit beta 3)
- MPP4 (MAGUK p55 scaffold protein 4)
- B3GNT3 (UDP-GlcNAc:betaGal beta-1,3-N-acetylglucosaminyltransferase 3)
- MYCT1 (MYC target 1)
- GPR22 (G protein-coupled receptor 22)
- FCRL5 (Fc receptor like 5)
- HJV (hemojuvelin BMP co-receptor)
- EOLA1 (endothelium and lymphocyte associated ASCH domain 1)
- LOC112694756 (uncharaterized LOC112694756)
- IQCN (IQ motif containing N)
- IMPG2 (interphotoreceptor matrix proteoglycan 2)
- CCR9 (C-C motif chemokine receptor 9)
- AMBP (alpha-1-microglobulin/bikunin precursor)
- P2RY2 (purinergic receptor P2Y2)
- BTK (Bruton tyrosine kinase)
- GFRA3 (GDNF family receptor alpha 3)
- CLCNKB (chloride voltage-gated channel Kb)
- SFXN3 (sideroflexin 3)
- TERB1 (telomere repeat binding bouquet formation protein 1)
- LPO (lactoperoxidase)
- ADRA2A (adrenoceptor alpha 2A)
- RORC (RAR related orphan receptor C)
- ZMYND12 (zinc finger MYND-type containing 12)
- CH25H (cholesterol 25-hydroxylase)
- FGF1 (fibroblast growth factor 1)
- CERKL (CERK like autophagy regulator)
- TRHR (thyrotropin releasing hormone receptor)
- PKHD1L1 (PKHD1 like 1)
- RERGL (RERG like)
- PRPH2 (peripherin 2)
- CDH26 (cadherin 26)
- GABRG1 (gamma-aminobutyric acid type A receptor subunit gamma1)
- KLHL10 (kelch like family member 10)
- GAB3 (GRB2 associated binding protein 3)
- LCA5 (lebercilin LCA5)
- SLF1 (SMC5/6 complex localization factor 1)
- SMAP1 (small ArfGAP 1)
- GARIN5A (golgi associated RAB2 interactor 5A)
- RAD51C (RAD51 paralog C)
- CUEDC1 (CUE domain containing 1)
- LTO1 (LTO1 maturation factor of ABCE1)
- RAB39A (RAB39A, member RAS oncogene family)
- FABP6 (fatty acid binding protein 6)
- ADCY8 (adenylate cyclase 8)
- GFPT1 (glutamine--fructose-6-phosphate transaminase 1)
- CLN5 (CLN5 lysosomal BMP synthase)
- MUC3A (mucin 3A, cell surface associated)
- ATP2A3 (ATPase sarcoplasmic/endoplasmic reticulum Ca2+ transporting 3)
- INTS9 (integrator complex subunit 9)
- POLE3 (DNA polymerase epsilon 3, accessory subunit)
- TEAD1 (TEA domain transcription factor 1)
- SUN2 (Sad1 and UNC84 domain containing 2)
- STK31 (serine/threonine kinase 31)
- WASHC2A (WASH complex subunit 2A)
- RERE (arginine-glutamic acid dipeptide repeats)
- NFS1 (NFS1 cysteine desulfurase)
- SMAD5 (SMAD family member 5)
- SHROOM2 (shroom family member 2)
- OSBPL1A (oxysterol binding protein like 1A)
- HSD17B4 (hydroxysteroid 17-beta dehydrogenase 4)
- CNKSR3 (CNKSR family member 3)
- WDR4 (WDR4 tRNA N7-guanosine methyltransferase non-catalytic subunit)
- ACOXL (acyl-CoA oxidase like)
- NOTCH2 (notch receptor 2)
- JHY (junctional cadherin complex regulator)
- KNTC1 (kinetochore associated 1)
- DZIP3 (DAZ interacting zinc finger protein 3)
- BATF3 (basic leucine zipper ATF-like transcription factor 3)
- SAMD14 (sterile alpha motif domain containing 14)
- NAA35 (N-alpha-acetyltransferase 35, NatC auxiliary subunit)
- GLIS3 (GLIS family zinc finger 3)
- CTDP1 (CTD phosphatase 1)
- ZNF112 (zinc finger protein 112)
- SCUBE1 (signal peptide, CUB domain and EGF like domain containing 1)
- PCDH9 (protocadherin 9)
- GINS3 (GINS complex subunit 3)
- FGD3 (FYVE, RhoGEF and PH domain containing 3)
- ZNF713 (zinc finger protein 713)
- BRME1 (break repair meiotic recombinase recruitment factor 1)
- PTH2R (parathyroid hormone 2 receptor)
- AHRR (aryl hydrocarbon receptor repressor)
- STAB2 (stabilin 2)
- HOGA1 (4-hydroxy-2-oxoglutarate aldolase 1)
- CCNY (cyclin Y)
- MRE11 (MRE11 double strand break repair nuclease)
- CST3 (cystatin C)
- PJA2 (praja ring finger ubiquitin ligase 2)
- MISFA (mitochondrial sheath formation associated)
- KLHDC3 (kelch domain containing 3)
